Organism: Homo sapiens
Source: Enrichr library RummaGEO DrugPerturbations 2025
Set type: genes differentially expressed after treatment with a drug or compound
Resource: https://rummageo.com/

Up-regulated or higher (299):
ABRAXAS2, ACBD5, ACER3, ADAM12, ADAMTS14, ADAMTS9, ADM, ADO, AK1, AKAP9, AMOTL1, AMPD3, ANAPC16, ANK3, ANO1, ANO6, ANP32E, ANXA11, ANXA7, AP3M1, ARHGAP12, ARHGAP21, ARHGAP22, ARHGEF12, ARID5B,
ASCC1, ATAD2, ATL3, ATP13A3, ATP2A2, ATP2B1, ATP5MG, ATP6V0A2, AUTS2, BCCIP, BIRC2, BLTP1, BMS1, CA14, CACNB2, CAPN1, CAPRIN1, CCAR1, CCDC6, CCDC80, CCNY, CD44, CDC25B, CDC42SE1, CDK1,
CEND1, CHCHD1, CHD4, CHST3, CISD1, CLIC4, CLSTN2, COPB1, CORO1B, CPNE3, CPT1A, CREM, CSGALNACT2, CSTF2T, CTBP2, CTNNBIP1, CTNND1, CTR9, CTSD, CUBN, CUL2, CYBRD1, DDIT4, DDX50, DDX56,
DENND2B, DENND5A, DEPP1, DHX32, DKK1, DKK3, DLG5, DNA2, DNAJB12, DNAJC9, DOCK1, DPP4, DPYSL5, DST, EGR2, EIF4EBP2, EIF4G2, ENO2, EPC1, ERCC6, EXOC5, FAM13C, FAM149B1, FAM168A, FNBP4,
FRMD4A, FXR1, FZD8, GANAB, GAPDH, GLYAT, GNS, GPR158, GRAMD1B, GRID1, GRK2, HERC4, HIPK3, HKDC1, HNRNPF, HNRNPH3, HYOU1, IL15RA, ILK, IPO7, IPO9, ITGB1, ITPR2, ITPR3, ITPRIP,
JMJD1C, KAT6B, KDM2A, KDM5A, KIAA1217, KIF14, KIF21A, KIF5B, KIFBP, KLHDC8A, KPNA1, LAMP2, LRRC17, LRRC20, LRRTM3, LSAMP, MAP1B, MAPK8, MASTL, MBNL1, MCU, MGLL, MICU1, MKI67, MLEC,
MRPS16, MSANTD4, MTCH2, MYCBP2, MYH9, MYO10, NAMPT, NAT10, NAV2, NCAPD3, NCOA4, NDST2, NEBL, NELFCD, NRBF2, NRP1, NRSN2, NT5C2, NUCB2, NUDT22, NUMA1, NUP160, NUP205, NUP98, OAT,
OGA, OGDHL, OSBPL8, P4HA1, PALD1, PARD3, PARG, PBLD, PCBD1, PDZD8, PHLDA1, PIK3C2A, PIP4K2A, PLAU, PLCB3, PLXDC2, PLXNA1, PNMA2, POLR1A, POLR3A, PPA1, PPFIBP1, PPIF, PPIG, PPP3CB,
PRDX5, PRTFDC1, PTAR1, PTPRE, PTPRG, PTPRJ, PXDN, RAB18, RASSF4, REEP3, RHOBTB1, RNF141, RPL27A, RPP38, RPS24, RRM1, RTKN2, RUFY2, SAMD8, SAR1A, SBF2, SC5D, SCD, SDC3, SEC24C,
SERINC5, SESN3, SFTPA2, SGMS1, SGPL1, SIRT1, SKIDA1, SLC16A9, SLC1A2, SLC25A16, SLC2A13, SLC38A1, SLC38A2, SLTM, SORL1, SOX12, SPOCK1, SPOCK2, SPTBN2, SRPRA, SSRP1, STIP1, STT3A, SUPV3L1, SVIL,
SWAP70, SYNCRIP, TAC4, TAF10, TET1, TFAM, TIMM23, TLN1, TM4SF18, TM7SF3, TMEM132A, TMEM26, TMEM41B, TMEM9B, TRIM44, TRPT1, TSPAN9, TTC17, TULP3, TXLNA, TYSND1, UROS, USP54, VCL, VDAC2,
VEGFB, VIM, VPS26A, VPS26B, WAC, WASHC2A, WASHC2C, WEE1, YAP1, YARS1, YME1L1, ZCCHC24, ZCCHC3, ZFP91, ZMIZ1, ZNF22, ZNF248, ZNF25, ZNF32, ZNF33A, ZNF365, ZNF37A, ZSWIM8, ZWINT

Gene list: GSE249544,GSE249637 8 V 0 TEMOZOLOMIDE HUMAN
Study: GSE249544, GSE249637
